# BRD-K02708799_GSK-1059615_SKBR3_24_h_1.11_um

Organism: Homo sapiens
Source: Harmonizome dataset LINCS L1000 CMAP Signatures of Differentially Expressed Genes for Small Molecules
Set type: small molecule perturbation
Association: gene-small molecule associations by differential expression of gene following small molecule perturbation
Measurement: gene expression by L1000 assay

Increased expression (116):
- 1060P11.3
- ABCA1 (ATP binding cassette subfamily A member 1)
- ABCG1 (ATP binding cassette subfamily G member 1)
- ABHD4 (abhydrolase domain containing 4, N-acyl phospholipase B)
- ADAM28 (ADAM metallopeptidase domain 28)
- AGR2 (anterior gradient 2, protein disulphide isomerase family member)
- AKAP9 (A-kinase anchoring protein 9)
- ANKRA2 (ankyrin repeat family A member 2)
- ANKRD36B (ankyrin repeat domain 36B)
- APOD (apolipoprotein D)
- ATP8B1 (ATPase phospholipid transporting 8B1)
- BNIP3L (BCL2 interacting protein 3 like)
- BPGM (bisphosphoglycerate mutase)
- CAMK2N1 (calcium/calmodulin dependent protein kinase II inhibitor 1)
- CANT1 (calcium activated nucleotidase 1)
- CCNG2 (cyclin G2)
- CD24 (CD24 molecule)
- CDK5RAP3 (CDK5 regulatory subunit associated protein 3)
- CDKN1C (cyclin dependent kinase inhibitor 1C)
- CEMIP (cell migration inducing hyaluronidase 1)
- CFD (complement factor D)
- CPD (carboxypeptidase D)
- CST1 (cystatin SN)
- CST4 (cystatin S)
- CYTH1 (cytohesin 1)
- DDB2 (damage specific DNA binding protein 2)
- DDIT4 (DNA damage inducible transcript 4)
- DDR1 (discoidin domain receptor tyrosine kinase 1)
- DEPTOR (DEP domain containing MTOR interacting protein)
- DNAJC12 (DnaJ heat shock protein family (Hsp40) member C12)
- DSG2 (desmoglein 2)
- DUSP4 (dual specificity phosphatase 4)
- ELF3 (E74 like ETS transcription factor 3)
- EPCAM (epithelial cell adhesion molecule)
- ERBB2 (erb-b2 receptor tyrosine kinase 2)
- ERBB3 (erb-b2 receptor tyrosine kinase 3)
- FNDC3B (fibronectin type III domain containing 3B)
- FOLH1 (folate hydrolase 1)
- FOXO3 (forkhead box O3)
- FOXO4 (forkhead box O4)
- FXR1 (FMR1 autosomal homolog 1)
- FXYD3 (FXYD domain containing ion transport regulator 3)
- GALNT7 (polypeptide N-acetylgalactosaminyltransferase 7)
- GDF15 (growth differentiation factor 15)
- GPR137B (G protein-coupled receptor 137B)
- GULP1 (GULP PTB domain containing engulfment adaptor 1)
- GUSBP3 (GUSB pseudogene 3)
- HBP1 (HMG-box transcription factor 1)
- HEBP2 (heme binding protein 2)
- HLA-E (major histocompatibility complex, class I, E)
- HTATIP2 (HIV-1 Tat interactive protein 2)
- IER3 (immediate early response 3)
- IFI27 (interferon alpha inducible protein 27)
- IFITM1 (interferon induced transmembrane protein 1)
- IGF2BP3 (insulin like growth factor 2 mRNA binding protein 3)
- IRS2 (insulin receptor substrate 2)
- KAT6B (lysine acetyltransferase 6B)
- KDM5A (lysine demethylase 5A)
- KLHDC2 (kelch domain containing 2)
- KRT19 (keratin 19)
- LCN2 (lipocalin 2)
- LGALS1 (galectin 1)
- LGALS8 (galectin 8)
- LOC100272216
- LRRFIP1 (LRR binding FLII interacting protein 1)
- LXN (latexin)
- MAGED2 (MAGE family member D2)
- MAN2A1 (mannosidase alpha class 2A member 1)
- MBNL2 (muscleblind like splicing regulator 2)
- MLPH (melanophilin)
- MXRA5 (matrix remodeling associated 5)
- N4BP2L2 (NEDD4 binding protein 2 like 2)
- NFAT5 (nuclear factor of activated T cells 5)
- NIBAN1 (niban apoptosis regulator 1)
- NOTCH2NLA (notch 2 N-terminal like A)
- NPIPB3 (nuclear pore complex interacting protein family member B3)
- NQO1 (NAD(P)H quinone dehydrogenase 1)
- NRIP1 (nuclear receptor interacting protein 1)
- OBSL1 (obscurin like cytoskeletal adaptor 1)
- PCMTD2 (protein-L-isoaspartate (D-aspartate) O-methyltransferase domain containing 2)
- PLAU (plasminogen activator, urokinase)
- PLCB4 (phospholipase C beta 4)
- POLR1D (RNA polymerase I and III subunit D)
- PTPN12 (protein tyrosine phosphatase non-receptor type 12)
- RSRP1 (arginine and serine rich protein 1)
- RTN2 (reticulon 2)
- S100P (S100 calcium binding protein P)
- SAT1 (spermidine/spermine N1-acetyltransferase 1)
- SATB2 (SATB homeobox 2)
- SECISBP2L (SECIS binding protein 2 like)
- SELENOP (selenoprotein P)
- SLC12A2 (solute carrier family 12 member 2)
- SLC2A10 (solute carrier family 2 member 10)
- SLC35E2B (solute carrier family 35 member E2B)
- SLC39A6 (solute carrier family 39 member 6)
- SLC67A1 (solute carrier family 67 member 1)
- SPDEF (SAM pointed domain containing ETS transcription factor)
- ST6GALNAC2 (ST6 N-acetylgalactosaminide alpha-2,6-sialyltransferase 2)
- STC1 (stanniocalcin 1)
- TCN1 (transcobalamin 1)
- TCTA (T cell leukemia translocation altered)
- TFF3 (trefoil factor 3)
- TFPI (tissue factor pathway inhibitor)
- TGIF1 (TGFB induced factor homeobox 1)
- TNFSF4 (TNF superfamily member 4)
- TNNT1 (troponin T1, slow skeletal type)
- TOM1L1 (target of myb1 like 1 membrane trafficking protein)
- TRAF5 (TNF receptor associated factor 5)
- TRIM22 (tripartite motif containing 22)
- TSC22D1 (TSC22 domain family member 1)
- TSPAN1 (tetraspanin 1)
- UBXN4 (UBX domain protein 4)
- VEZF1 (vascular endothelial zinc finger 1)
- WFDC2 (WAP four-disulfide core domain 2)
- WNT5A (Wnt family member 5A)
- ZKSCAN1 (zinc finger with KRAB and SCAN domains 1)

Decreased expression (120):
ADH1B, AK1, AK2, ALDH1A1, ALDOC, ANPEP, APOA1, APP, AQP1, ARPC5L, ARPP19, ATAD2, BIRC5, BUB1, C1QBP, CACYBP, CCL2, CCNA2, CDC20, CDC25A, CDK1, CDKN2C, CDKN3, CKS2, CLU,
COL1A2, CXCL10, DHCR24, DHRS2, DNAJA1, DPYSL2, EBP, EFEMP1, EIF4E, ENO1, EXT1, FABP7, FASN, FCER1A, FGG, G3BP1, GPI, GPM6B, GSTM3, H4C3, HACD3, HIGD1A, HPGD, HSPA1A, HSPH1,
IDH3A, IGKC, IL1RN, JPT1, KIF20A, KPNA2, KRT14, KRT5, KRT6A, KRT6B, LAPTM4B, LBR, LMO4, LTB, LTF, MAGEA3, MAGEA6, MAOB, MBP, MELK, MRPL12, MSMO1, MYBL1, MYBL2, NOP16,
NPY, NUDC, PBK, PCP4, PDSS1, PDZK1, PGAM1, PLAC8, PLK1, PLP1, PMP22, PNP, POLR2I, PPIF, PRMT1, PSMG1, PTGDS, REEP1, RPS6KA1, RRM2, RTN1, S100A7, S100B, SCG5, SERPINA1,
SLC16A1, SLC1A1, SLC5A6, SLPI, SRM, STMN2, SUV39H1, TAGLN2, TBC1D31, TCL1A, TIMM13, TMEM147, TMEM14A, TMEM97, TNIK, TPM1, TUBB4B, TUBG1, UBE2S, UQCRC1
